Compound: diclofenac
Species: Homo sapiens
Database: DSigDB
Evidence: expression signature from Connectivity Map microarrays

Down in MCF7 cells (4):
ARHGDIA, FASN, ZFP36L2, ZFP36L1

Up in MCF7 cells (2):
LINC00273, PCF11

Down in PC3 cells (2):
APP, DHX29

Up in PC3 cells (4):
- OAS1 (2'-5'-oligoadenylate synthetase 1)
- SIX3 (SIX homeobox 3)
- MX1 (MX dynamin like GTPase 1)
- PLIN2 (perilipin 2)
